Gene set: spiperone-5777
Species: Homo sapiens
Database: Harmonizome dataset CMAP Signatures of Differentially Expressed Genes for Small Molecules
Set type: small molecule perturbation
Association: gene-small molecule associations by differential expression of gene following small molecule perturbation
Measurement: gene expression by microarray

Increased expression (100):
ADAMTS1, AGR2, AMIGO2, AREG, ARHGEF2, ASNS, ATF3, BMP2, C1orf116, CBLB, CBS, CCNA1, CD300C, CD55, CDH15, CDKN1A, CHAC1, CLCF1, CLDN1, CPB2, CREB3L2, CRELD2, CSF2, CSGALNACT1, CTH,
CXCL2, CXCL3, CXCL8, DDIT3, DDIT4, DMBT1, DNAJB9, DNAJC3, DNAJC6, DUSP1, EDN1, EIF2AK3, ERO1B, ETS1, FICD, FNDC3B, FST, GFPT1, GPRC5A, HBEGF, HERPUD1, HMOX1, HPCAL4, HSP90B1, HYOU1,
ICAM1, IL11, IL33R, IL6, INHBA, INSIG1, JUNB, KLF5, KRT16, KRT17, KRT34, LAMB3, LIF, MANF, MED25, MIR22HG, NFATC1, NIBAN1, NR4A2, NUPR1, PCK2, PDIA4, PPP1R15A, PTGS2, PTPRR,
PTX3, PVR, RELB, S100P, SDF2L1, SEC24D, SEL1L, SIRPB1, SLC30A1, SLC7A11, STC2, SYT1, TGFB2, THBD, TMED7, TMEM50B, TNFAIP3, TNFRSF10B, TNFRSF8, TRIB3, TSPYL2, WIPI1, WNT3, ZNF165, ZNF804A

Decreased expression (100):
CDC7, NEIL3, ITGA10, SLC27A3, KCNMB4, GBA1LP, PDE12, KIF20A, SLC46A3, HOXA2, MRNIP, IFIT1, RPAP1, PCDHGB5, CILK1, NRGN, CPEB1, HOXB13, GUCY1A1, PSRC1, PMCH, ADAMTS3, CASP6, TARBP1, ADCY6,
SPRY1, TGFBRAP1, DIXDC1, GRPR, TOM1, SALL2, SLITRK5, NUDT6, ZNF107, SRGAP2, GMEB1, ITPKB, PROS1, ALDH3A1, ASAP1-IT1, NXPE3, FKBP10, B3GNT1, MKI67, PCOLCE, LRP5, XPNPEP3, LMNB1, PTK7, EPHB6,
CDT1, SH3TC2, CFAP44, EN1, EPN3, BLOC1S1, E2F8, IRAK4, PALMD, SUOX, TREX1, PAK6, STARD3, NPY1R, NACC2, IL4R, MAD1L1, H3C8, MICALL2, FZD8, TCTN1, VASH2, EFNA3, RPP25, FAM111A,
FHOD1, UNC119, ZNF862, ADRB2, ZNF358, GPR3, CLSPN, DNA2, MAST3, IPO8, DEPTOR, P2RY6, CBR3, PAQR4, TRDMT1, ALDH2, NOL12, LOC730101, CASKIN2, PRAME, HERC6, TSPAN15, RHOBTB2, CD59, HOXC10
